Organism: Homo sapiens
Source: Harmonizome dataset Tahoe Therapeutics Tahoe 100M Perturbation Atlas
Set type: drug perturbation
Association: gene-drug perturbation associations by differential expression of gene following drug perturbation
Measurement: gene expression by RNA-seq

Increased expression (100):
- AREG (amphiregulin)
- BIRC3 (baculoviral IAP repeat containing 3)
- DCBLD2 (discoidin, CUB and LCCL domain containing 2)
- CELF2 (CUGBP Elav-like family member 2)
- NPM1 (nucleophosmin 1)
- CALM2 (calmodulin 2)
- TEAD1 (TEA domain transcription factor 1)
- PDE4D (phosphodiesterase 4D)
- STARD4 (StAR related lipid transfer domain containing 4)
- EGLN1 (egl-9 family hypoxia inducible factor 1)
- HNRNPA2B1 (heterogeneous nuclear ribonucleoprotein A2/B1)
- TOP2A (DNA topoisomerase II alpha)
- SERPINB2 (serpin family B member 2)
- ADGRG6 (adhesion G protein-coupled receptor G6)
- KPNA4 (karyopherin subunit alpha 4)
- UAP1 (UDP-N-acetylglucosamine pyrophosphorylase 1)
- RPLP2 (ribosomal protein lateral stalk subunit P2)
- BIRC2 (baculoviral IAP repeat containing 2)
- PPP6R3 (protein phosphatase 6 regulatory subunit 3)
- LMO7 (LIM domain 7)
- PDGFC (platelet derived growth factor C)
- MDM2 (MDM2 proto-oncogene)
- CCNL1 (cyclin L1)
- TM4SF1 (transmembrane 4 L six family member 1)
- EIF3A (eukaryotic translation initiation factor 3 subunit A)
- EEF2 (eukaryotic translation elongation factor 2)
- CBX3 (chromobox 3)
- DST (dystonin)
- KIF5B (kinesin family member 5B)
- NEK7 (NIMA related kinase 7)
- CRIM1 (cysteine rich transmembrane BMP regulator 1)
- SRRM2 (serine/arginine repetitive matrix 2)
- MMP12 (matrix metallopeptidase 12)
- ECT2 (epithelial cell transforming 2)
- SNCA (synuclein alpha)
- MED13L (mediator complex subunit 13L)
- CENPE (centromere protein E)
- GOLGA4 (golgin A4)
- DNAJC5 (DnaJ heat shock protein family (Hsp40) member C5)
- RPS12 (ribosomal protein S12)
- NCAPD2 (non-SMC condensin I complex subunit D2)
- PUM2 (pumilio RNA binding family member 2)
- KTN1 (kinectin 1)
- YES1 (YES proto-oncogene 1, Src family tyrosine kinase)
- SMURF2 (SMAD specific E3 ubiquitin protein ligase 2)
- LUC7L3 (LUC7 like 3 pre-mRNA splicing factor)
- OXR1 (oxidation resistance 1)
- RPS27A (ribosomal protein S27a)
- SRRM1 (serine and arginine repetitive matrix 1)
- HIVEP2 (HIVEP zinc finger 2)
- EDN1 (endothelin 1)
- CSNK1A1 (casein kinase 1 alpha 1)
- PNN (pinin, desmosome associated protein)
- KPNA2 (karyopherin subunit alpha 2)
- MGAT4C (MGAT4 family member C)
- CKAP5 (cytoskeleton associated protein 5)
- ASPM (assembly factor for spindle microtubules)
- SETD5 (SET domain containing 5)
- EDARADD (EDAR associated via death domain)
- HNRNPA1 (heterogeneous nuclear ribonucleoprotein A1)
- QKI (QKI, KH domain containing RNA binding)
- PTMS (parathymosin)
- CCN2 (cellular communication network factor 2)
- DEPDC1B (DEP domain containing 1B)
- SFPQ (splicing factor proline and glutamine rich)
- SCLT1 (sodium channel and clathrin linker 1)
- CNRIP1 (cannabinoid receptor interacting protein 1)
- ANP32B (acidic nuclear phosphoprotein 32 family member B)
- ARL5B (ARF like GTPase 5B)
- RPL5 (ribosomal protein L5)
- KLC1 (kinesin light chain 1)
- SPAG9 (sperm associated antigen 9)
- SPTBN1 (spectrin beta, non-erythrocytic 1)
- RPL23 (ribosomal protein L23)
- HDAC9 (histone deacetylase 9)
- RPL17-C18orf32 (RPL17-C18orf32 readthrough)
- IL6ST (interleukin 6 cytokine family signal transducer)
- HNRNPU (heterogeneous nuclear ribonucleoprotein U)
- PTMA (prothymosin alpha)
- RPL3 (ribosomal protein L3)
- HMMR (hyaluronan mediated motility receptor)
- MARCHF4 (membrane associated ring-CH-type finger 4)
- HSP90AB1 (heat shock protein 90 alpha family class B member 1)
- CSDE1 (cold shock domain containing E1)
- DIAPH3 (diaphanous related formin 3)
- GPBP1L1 (GC-rich promoter binding protein 1 like 1)
- MPG (N-methylpurine DNA glycosylase)
- SLC38A2 (solute carrier family 38 member 2)
- CENPF (centromere protein F)
- ATP5F1E (ATP synthase F1 subunit epsilon)
- AXIN2 (axin 2)
- LCOR (ligand dependent nuclear receptor corepressor)
- EEF1A1 (eukaryotic translation elongation factor 1 alpha 1)
- SYNCRIP (synaptotagmin binding cytoplasmic RNA interacting protein)
- PRR11 (proline rich 11)
- EIF4B (eukaryotic translation initiation factor 4B)
- CRISPLD1 (cysteine rich secretory protein LCCL domain containing 1)
- ETNK1 (ethanolamine kinase 1)
- OLR1 (oxidized low density lipoprotein receptor 1)
- MKI67 (marker of proliferation Ki-67)

Decreased expression (100):
VIM, GAPDH, SCD, SEMA3A, ACTG1, IFIH1, FTL, CUBN, EHBP1, NLGN1, TPT1, HSPD1, HMGA2, LRRTM4, ERO1A, JMJD1C, TAS2R14, HMGA1, RPL35A, USP34, ALDH1A1, GNAS, ASPH, VDAC1, ERC1,
TMSB10, RAB7A, IMMP2L, KPNB1, LDHA, ADIPOR2, DIP2B, ROBO2, HSPA5, TMEM41B, PCDH9, HSPB1, INTS6, HSP90B1, HERC4, LOC102724023, CCND1, LRBA, MBD5, L3MBTL4, BIRC6, AGAP1, EGR1, RABGAP1L, TANC2,
RAB1A, ANK2, RRM2, PRDX1, HNRNPD, HSP90AA1, RPL37, KDM4C, BRI3BP, DDIT3, ARL15, LOC112694756, GFPT1, EPHA5, LDHB, NR2F1, ERRFI1, GCG, ANKHD1, TBC1D5, DPYD, SPATS2, RNF213, NHSL1, PITPNC1,
TENM3, ZBTB20, THSD7A, LARS1, LRRC23, KSR2, LPP, PCDH7, BABAM2, TMEM123, VTI1A, YWHAB, GNB1, EIF4G3, TPM4, R3HDM2, FHIT, MYL12B, S100A10, NAP1L1, DTNB, SMYD3, TPR, PGK1, CCSER1

Gene list: Docetaxel (Trihydrate)_A-427
Docetaxel (Trihydrate) perturbation in A-427 cell line (Tahoe Therapeutics)
